Organism: Homo sapiens
Source: Enrichr library LINCS L1000 Chem Pert
Set type: genes differentially expressed after treatment with a drug or compound
Resource: https://clue.io/

Up-regulated or higher (111):
- NUP42 (nucleoporin 42)
- POLR3G (RNA polymerase III subunit G)
- CD7 (CD7 molecule)
- CASP1 (caspase 1)
- RREB1 (ras responsive element binding protein 1)
- PATJ (PATJ crumbs cell polarity complex component)
- OR1D2 (olfactory receptor family 1 subfamily D member 2)
- RASL10A (RAS like family 10 member A)
- APBB2 (amyloid beta precursor protein binding family B member 2)
- GPD2 (glycerol-3-phosphate dehydrogenase 2)
- ZNHIT1 (zinc finger HIT-type containing 1)
- ZNRF4 (zinc and ring finger 4)
- POLD4 (DNA polymerase delta 4, accessory subunit)
- PIGF (phosphatidylinositol glycan anchor biosynthesis class F)
- CCND1 (cyclin D1)
- ASAP2 (ArfGAP with SH3 domain, ankyrin repeat and PH domain 2)
- TAPBPL (TAP binding protein like)
- ZNF839 (zinc finger protein 839)
- CD93 (CD93 molecule)
- NR4A2 (nuclear receptor subfamily 4 group A member 2)
- HSPA13 (heat shock protein family A (Hsp70) member 13)
- CD163 (CD163 molecule)
- COPZ1 (coat protein complex I subunit zeta 1)
- POLR2B (RNA polymerase II subunit B)
- IGF2R (insulin like growth factor 2 receptor)
- LILRA5 (leukocyte immunoglobulin like receptor A5)
- JPT2 (Jupiter microtubule associated homolog 2)
- EPOR (erythropoietin receptor)
- ZZEF1 (zinc finger ZZ-type and EF-hand domain containing 1)
- TNFAIP8 (TNF alpha induced protein 8)
- HTR2C (5-hydroxytryptamine receptor 2C)
- HIP1R (huntingtin interacting protein 1 related)
- ITGA2B (integrin subunit alpha 2b)
- ABCC8 (ATP binding cassette subfamily C member 8)
- UBAP2L (ubiquitin associated protein 2 like)
- RHOV (ras homolog family member V)
- LONP2 (lon peptidase 2, peroxisomal)
- PLXNB2 (plexin B2)
- ERG (ETS transcription factor ERG)
- RENBP (renin binding protein)
- ADD3 (adducin 3)
- COCH (cochlin)
- C1orf56 (chromosome 1 open reading frame 56)
- LOC220594
- AASS (aminoadipate-semialdehyde synthase)
- KIF22 (kinesin family member 22)
- TMPRSS3 (transmembrane serine protease 3)
- ZNF93 (zinc finger protein 93)
- ALG12 (ALG12 alpha-1,6-mannosyltransferase)
- NPEPL1 (aminopeptidase like 1)
- DDX42 (DEAD-box helicase 42)
- KCNJ12 (potassium inwardly rectifying channel subfamily J member 12)
- CAPRIN1 (cell cycle associated protein 1)
- TANC2 (tetratricopeptide repeat, ankyrin repeat and coiled-coil containing 2)
- ARHGAP19 (Rho GTPase activating protein 19)
- DMWD (DM1 locus, WD repeat containing)
- MTCL1 (microtubule crosslinking factor 1)
- ZRSR2 (zinc finger CCCH-type, RNA binding motif and serine/arginine rich 2)
- TCF3 (transcription factor 3)
- CACNA1I (calcium voltage-gated channel subunit alpha1 I)
- DTX2 (deltex E3 ubiquitin ligase 2)
- CDK16 (cyclin dependent kinase 16)
- IL27RA (interleukin 27 receptor subunit alpha)
- ARIH1 (ariadne RBR E3 ubiquitin protein ligase 1)
- DNAH3 (dynein axonemal heavy chain 3)
- PPP2R5D (protein phosphatase 2 regulatory subunit B'delta)
- CACNB2 (calcium voltage-gated channel auxiliary subunit beta 2)
- TMEM97 (transmembrane protein 97)
- IFNW1 (interferon omega 1)
- POM121L9P (POM121 transmembrane nucleoporin like 9, pseudogene)
- HUNK (hormonally up-regulated Neu-associated kinase)
- CDC40 (cell division cycle 40)
- PRKCI (protein kinase C iota)
- PODNL1 (podocan like 1)
- PTMA (prothymosin alpha)
- CLIC4 (CLIC family member 4)
- KDM4A (lysine demethylase 4A)
- CYTH1 (cytohesin 1)
- IGKC (immunoglobulin kappa constant)
- ASB6 (ankyrin repeat and SOCS box containing 6)
- RINT1 (RAD50 interactor 1)
- DDX60 (DExD/H-box helicase 60)
- LHFPL6 (LHFPL tetraspan subfamily member 6)
- CPNE6 (copine 6)
- PPP1R14B (protein phosphatase 1 regulatory inhibitor subunit 14B)
- REEP4 (receptor accessory protein 4)
- PPP1R13L (protein phosphatase 1 regulatory subunit 13 like)
- RPS16 (ribosomal protein S16)
- CYP51A1 (cytochrome P450 family 51 subfamily A member 1)
- MLX (MAX dimerization protein MLX)
- HTRA1 (HtrA serine peptidase 1)
- MARS1 (methionyl-tRNA synthetase 1)
- KPNB1 (karyopherin subunit beta 1)
- YIF1B (Yip1 interacting factor homolog B, membrane trafficking protein)
- KEL (Kell metallo-endopeptidase (Kell blood group))
- PARD3 (par-3 family cell polarity regulator)
- SEC63 (SEC63 protein translocation regulator)
- ANGPT2 (angiopoietin 2)
- KANSL2 (KAT8 regulatory NSL complex subunit 2)
- HTR3A (5-hydroxytryptamine receptor 3A)
- CDK13 (cyclin dependent kinase 13)
- DTL (denticleless E3 ubiquitin protein ligase adapter)
- CLCNKB (chloride voltage-gated channel Kb)
- MTMR1 (myotubularin related protein 1)
- CNMD (chondromodulin)
- KCNK7 (potassium two pore domain channel subfamily K member 7)
- NFKBIA (NFKB inhibitor alpha)
- CLEC16A (C-type lectin domain containing 16A)
- LTBR (lymphotoxin beta receptor)
- TALDO1 (transaldolase 1)
- ALDH3A2 (aldehyde dehydrogenase 3 family member A2)

Down-regulated or lower (68):
- HNRNPH2 (heterogeneous nuclear ribonucleoprotein H2)
- COG7 (component of oligomeric golgi complex 7)
- H2BC8 (H2B clustered histone 8)
- COL1A1 (collagen type I alpha 1 chain)
- DDX10 (DEAD-box helicase 10)
- CDHR1 (cadherin related family member 1)
- PFKL (phosphofructokinase, liver type)
- SPATA6L (spermatogenesis associated 6 like)
- BABAM2 (BRISC and BRCA1 A complex member 2)
- CDK1 (cyclin dependent kinase 1)
- CRYBB2P1 (crystallin beta B2 pseudogene 1)
- APOC4 (apolipoprotein C4)
- CPNE1 (copine 1)
- ADRA1A (adrenoceptor alpha 1A)
- CYP2A7 (cytochrome P450 family 2 subfamily A member 7)
- ELAVL4 (ELAV like RNA binding protein 4)
- LINC01558 (long intergenic non-protein coding RNA 1558)
- EGR1 (early growth response 1)
- CPNE3 (copine 3)
- CDKN1A (cyclin dependent kinase inhibitor 1A)
- ZNF862 (zinc finger protein 862)
- ANKRD10 (ankyrin repeat domain 10)
- CARHSP1 (calcium regulated heat stable protein 1)
- CCDC33 (coiled-coil domain containing 33)
- BUB1 (BUB1 mitotic checkpoint serine/threonine kinase)
- ARHGAP25 (Rho GTPase activating protein 25)
- ATG9A (autophagy related 9A)
- HMG20B (high mobility group 20B)
- PSME2 (proteasome activator subunit 2)
- C6orf62 (chromosome 6 open reading frame 62)
- CUL4A (cullin 4A)
- CRYBB2 (crystallin beta B2)
- ACO2 (aconitase 2)
- CALM1 (calmodulin 1)
- CD33 (CD33 molecule)
- CCL18 (C-C motif chemokine ligand 18)
- ABCF3 (ATP binding cassette subfamily F member 3)
- APP (amyloid beta precursor protein)
- CREB3L1 (cAMP responsive element binding protein 3 like 1)
- DCP1A (decapping mRNA 1A)
- RAB21 (RAB21, member RAS oncogene family)
- ARFIP2 (ARF interacting protein 2)
- NGRN (neugrin, neurite outgrowth associated)
- FLOT1 (flotillin 1)
- KAT6A (lysine acetyltransferase 6A)
- CADM4 (cell adhesion molecule 4)
- ASF1A (anti-silencing function 1A histone chaperone)
- KHDC4 (KH domain containing 4, pre-mRNA splicing factor)
- ARHGAP44 (Rho GTPase activating protein 44)
- CALCRL (calcitonin receptor like receptor)
- DHRS9 (dehydrogenase/reductase 9)
- ACAP1 (ArfGAP with coiled-coil, ankyrin repeat and PH domains 1)
- FOXO4 (forkhead box O4)
- ERLIN1 (ER lipid raft associated 1)
- RXYLT1 (ribitol xylosyltransferase 1)
- AURKA (aurora kinase A)
- EXOC7 (exocyst complex component 7)
- FPR3 (formyl peptide receptor 3)
- CRLF2 (cytokine receptor like factor 2)
- NR1I2 (nuclear receptor subfamily 1 group I member 2)
- RRP12 (ribosomal RNA processing 12 homolog)
- AKAP9 (A-kinase anchoring protein 9)
- ATXN7L1 (ataxin 7 like 1)
- VPS28 (VPS28 subunit of ESCRT-I)
- ELK1 (ETS transcription factor ELK1)
- TBP (TATA-box binding protein)
- CD47 (CD47 molecule)
- DIAPH1 (diaphanous related formin 1)

Set: CPC006 NCIH1694 6H-mw-a1-12-10.0
